Organism: Homo sapiens
Source: Enrichr library LINCS L1000 Chem Pert
Set type: genes differentially expressed after treatment with a drug or compound
Resource: https://clue.io/

Up-regulated or higher (28):
SLC7A11, AGRN, KRT6B, PI3, SFN, KRT6A, TACSTD2, DDIT4, IER3, CXCL14, GADD45A, GPX3, H2BC21, CHST15, S100A2, EPB41L2, ATP6V0E2, SPRR1B, SFRP1, CD59, KRT14, ALDH1A3, TSKU, COCH, JAG1,
FUCA1, SPRR1A, TNFRSF21

Down-regulated or lower (22):
- CD69 (CD69 molecule)
- PAN2 (poly(A) specific ribonuclease subunit PAN2)
- DCN (decorin)
- KRCC1 (lysine rich coiled-coil 1)
- MSLN (mesothelin)
- SRD5A1 (steroid 5 alpha-reductase 1)
- MID1 (midline 1)
- GBP1 (guanylate binding protein 1)
- PEG10 (paternally expressed 10)
- PXDN (peroxidasin)
- IFI44L (interferon induced protein 44 like)
- CEACAM6 (CEA cell adhesion molecule 6)
- EIF5 (eukaryotic translation initiation factor 5)
- FAS (Fas cell surface death receptor)
- DLK1 (delta like non-canonical Notch ligand 1)
- SULF1 (sulfatase 1)
- ITM2A (integral membrane protein 2A)
- BRCA1 (BRCA1 DNA repair associated)
- ST6GALNAC2 (ST6 N-acetylgalactosaminide alpha-2,6-sialyltransferase 2)
- TOX3 (TOX high mobility group box family member 3)
- OAS1 (2'-5'-oligoadenylate synthetase 1)
- LAMA4 (laminin subunit alpha 4)

Gene set: LJP005 MCF7 24H-AS-601245-1.11
